Gene set: CPC006 PC3 6H-le 135-20.0
Species: Homo sapiens
Database: Enrichr library LINCS L1000 Chem Pert
Set type: genes differentially expressed after treatment with a drug or compound
Resource: https://clue.io/

Up-regulated or higher (51):
- ABR (ABR activator of RhoGEF and GTPase)
- ACSF2 (acyl-CoA synthetase family member 2)
- ADAMTS7 (ADAM metallopeptidase with thrombospondin type 1 motif 7)
- ADCY2 (adenylate cyclase 2)
- ADH5 (alcohol dehydrogenase 5 (class III), chi polypeptide)
- ANXA2P2 (annexin A2 pseudogene 2)
- AP2S1 (adaptor related protein complex 2 subunit sigma 1)
- APBB2 (amyloid beta precursor protein binding family B member 2)
- ARHGEF6 (Rac/Cdc42 guanine nucleotide exchange factor 6)
- BCL6 (BCL6 transcription repressor)
- CASP1 (caspase 1)
- CCDC144A (coiled-coil domain containing 144A)
- CCL25 (C-C motif chemokine ligand 25)
- CD4 (CD4 molecule)
- CD40 (CD40 molecule)
- CDC45 (cell division cycle 45)
- CDH3 (cadherin 3)
- CEP76 (centrosomal protein 76)
- CRY2 (cryptochrome circadian regulator 2)
- CRYGB (crystallin gamma B)
- CUL9 (cullin 9)
- DNMT3L (DNA methyltransferase 3 like)
- EPOR (erythropoietin receptor)
- FSCN1 (fascin actin-bundling protein 1)
- FTSJ1 (FtsJ RNA 2'-O-methyltransferase 1)
- GCLC (glutamate-cysteine ligase catalytic subunit)
- HIGD1B (HIG1 hypoxia inducible domain family member 1B)
- IGHM (immunoglobulin heavy constant mu)
- INO80B (INO80 complex subunit B)
- KDM4C (lysine demethylase 4C)
- KIF5C (kinesin family member 5C)
- KLHL21 (kelch like family member 21)
- LAMC3 (laminin subunit gamma 3)
- LAMP2 (lysosome associated membrane protein 2)
- MAIP1 (matrix AAA peptidase interacting protein 1)
- MAPKBP1 (mitogen-activated protein kinase binding protein 1)
- MNAT1 (MNAT1 component of CDK activating kinase)
- MOCS2 (molybdenum cofactor synthesis 2)
- NALF2 (NALCN channel auxiliary factor 2)
- NOS3 (nitric oxide synthase 3)
- NOTCH1 (notch receptor 1)
- NUP93 (nucleoporin 93)
- OSBPL7 (oxysterol binding protein like 7)
- PPP1R14B (protein phosphatase 1 regulatory inhibitor subunit 14B)
- PRKAG2 (protein kinase AMP-activated non-catalytic subunit gamma 2)
- RPA2 (replication protein A2)
- SNCA (synuclein alpha)
- TAF4 (TATA-box binding protein associated factor 4)
- UBE2C (ubiquitin conjugating enzyme E2 C)
- YRDC (yrdC N6-threonylcarbamoyltransferase domain containing)
- ZNF407 (zinc finger protein 407)

Down-regulated or lower (37):
- ABCD1 (ATP binding cassette subfamily D member 1)
- ACAA2 (acetyl-CoA acyltransferase 2)
- AIMP2 (aminoacyl tRNA synthetase complex interacting multifunctional protein 2)
- AKAP13 (A-kinase anchoring protein 13)
- ARHGDIA (Rho GDP dissociation inhibitor alpha)
- ATRAID (all-trans retinoic acid induced differentiation factor)
- BBS4 (Bardet-Biedl syndrome 4)
- BNC2 (basonuclin zinc finger protein 2)
- CALM1 (calmodulin 1)
- CALML5 (calmodulin like 5)
- CDC14B (cell division cycle 14B)
- CDK5RAP3 (CDK5 regulatory subunit associated protein 3)
- COPB2 (coat protein complex I subunit beta 2)
- COPZ1 (coat protein complex I subunit zeta 1)
- CYP3A43 (cytochrome P450 family 3 subfamily A member 43)
- ENPP1 (ectonucleotide pyrophosphatase/phosphodiesterase 1)
- ERAP1 (endoplasmic reticulum aminopeptidase 1)
- FASTKD2 (FASTK mitochondrial RNA regulator 2)
- GP2 (glycoprotein 2)
- HLA-DMA (major histocompatibility complex, class II, DM alpha)
- INHBE (inhibin subunit beta E)
- INTS3 (integrator complex subunit 3)
- ITM2B (integral membrane protein 2B)
- KIAA0753 (KIAA0753)
- KIF18B (kinesin family member 18B)
- LINC01565 (long independently transcribed non-coding RNA 1565)
- LOC440434
- LOC440792
- NTRK2 (neurotrophic receptor tyrosine kinase 2)
- NUP133 (nucleoporin 133)
- SLCO5A1 (solute carrier organic anion transporter family member 5A1)
- STK39 (serine/threonine kinase 39)
- TMEM230 (transmembrane protein 230)
- ZNF783 (zinc finger protein 783)
- ZNF79 (zinc finger protein 79)
- ZNHIT2 (zinc finger HIT-type containing 2)
- ZNHIT6 (zinc finger HIT-type containing 6)
